# GSE120612 4 V 3 ETOPOSIDE HUMAN

Organism: Homo sapiens
Source: Enrichr library RummaGEO DrugPerturbations 2025
Set type: genes differentially expressed after treatment with a drug or compound
Resource: https://rummageo.com/

Up-regulated or higher (620):
ABCF1, ABHD17C, ACAA2, ACD, ACO2, ACOT9, ACSL1, ACTN1, ADA2, ADAM9, ADAR, ADCY8, ADGRA2, ADGRE2, ADGRE5, ADI1, ADPGK, AFF2, AFG3L2, AGPAT3, AHNAK, AIFM1, AK1, AK2, ALAS1,
ALDH18A1, ALDH9A1, ALOX5AP, AMER1, ANAPC1, ANAPC5, ANKRD27, ANKRD33B, ANKRD44, ANP32A, ANXA2, ANXA4, ANXA5, ANXA6, APEX1, APLP2, APMAP, APP, ARHGEF40, ARRB1, ARRDC2, ASAH1, ASB13, ASL, ASXL2,
ATAD3B, ATP1A4, ATP5F1A, ATP5F1B, ATP5MC3, ATP5PB, ATP5PF, ATP6AP1, ATP6V1B2, ATP8B4, ATRN, B4GALT5, BAG1, BCAP31, BHLHE40, BIN2, BIRC6, BMF, BRCC3, BRK1, BST2, BTK, C1orf162, C2CD2, CALU,
CAP1, CAPN2, CAPNS1, CBR1, CCL2, CCL3, CCNE1, CCNL2, CCT3, CCT5, CD300LF, CD33, CD4, CD68, CD93, CD99L2, CDA, CDC42SE1, CDC6, CDCA7L, CDK5RAP1, CDKN2A, CDPF1, CDYL2, CEACAM4,
CEACAM6, CES1, CHAMP1, CHCHD3, CHMP4B, CKAP4, CLEC11A, CLIC1, CLTCL1, CNPY3, COA7, COMMD3, COMMD4, COMMD7, COPA, COQ8A, COX6B1, COX7A2L, COX7B, CPVL, CREB3L2, CREG1, CRTAP, CRYBG3, CS,
CSNK2A2, CSRP1, CST7, CSTB, CTNNB1, CTSA, CTSB, CTSC, CTSH, CYP46A1, DAGLB, DDOST, DENND3, DENND4A, DIS3L, DKC1, DLX1, DMXL2, DOCK11, DOCK2, DOCK8, DOK3, DUSP3, DYNC1I2, ECM1,
ECPAS, EDEM2, EEF1A1, EGFL7, EIF2S3, EIF3B, EIF3D, EIF3K, EIF4A1, EIF4A3, EIF4H, ELF4, ELOVL1, EMC1, EMILIN2, ENG, ENTPD1, EPHX1, EPRS1, ERLIN1, ESYT2, ETFA, EXOSC10, FAH, FAM219B,
FAM43A, FAM50A, FARSA, FBL, FBXO9, FCER2, FECH, FERMT1, FES, FGR, FKBP1A, FKBP4, FKBP5, FLII, FOSL2, FRAT2, FRY, FUCA1, FXYD5, GART, GBE1, GCLC, GEMIN5, GET3, GFI1,
GGA2, GLB1, GLUL, GLYAT, GM2A, GNG5, GNL2, GNS, GOLGA8A, GOLGA8N, GOLM1, GPNMB, GRB10, GRINA, GRPEL1, GSDMD, GSTK1, GSTO1, GUSB, GYG1, GYS1, H3-3B, HADHA, HADHB, HAT1,
HCK, HCLS1, HDGF, HERC1, HEXA, HEXB, HIP1, HLA-E, HMGN2, HNRNPAB, HNRNPC, HNRNPK, HNRNPUL2, HOMER3, HOXA13, HPS1, HSD17B4, HSP90AB1, HSPA5, HSPA9, HYOU1, IARS2, IDH1, IDH3A, IDH3B,
IFI30, IL10RA, IL1RN, IL32, IL6R, ILK, ILRUN, IMPDH1, IMPDH2, INAFM2, INAVA, INKA2, INPP5D, IPO5, IQGAP1, IQGAP3, IRF2BP2, IRF5, IRF8, IRS2, ITGA5, ITM2C, IVNS1ABP, KBTBD11, KCNK6,
KDELR1, KDM3A, KDSR, KIAA0319L, KLF10, KLHDC3, LACTB, LAP3, LAPTM5, LAS1L, LDHA, LGALS3, LGALS9, LILRA1, LITAF, LONP1, LPXN, LRP8, LRPAP1, LRPPRC, LRRC59, LUZP1, LY6E, LYST, M6PR,
MAD2L1BP, MAN2B1, MAPK6, MAPKAPK3, MAVS, MCCC2, MCEMP1, MCM3, MCM4, MCM6, MDH1, MESD, METAP1, MFN2, MFSD1, MGST3, MICOS10, MKRN1, MLEC, MOSPD3, MRFAP1, MRPL14, MRPS5, MRPS6, MRTO4,
MS4A3, MSH2, MSH6, MSN, MTAP, MTCH2, MX2, MXD1, MYCBP2, MYLIP, MYO1F, NAAA, NABP1, NAGA, NAGLU, NANS, NAT8, NBPF3, NCKAP1L, NCKIPSD, NCSTN, NDST1, NDUFA1, NDUFS2, NDUFS5,
NDUFV3, NEK3, NHSL2, NKG7, NLRP3, NMI, NOLC1, NOM1, NOP56, NPC1, NPM1, NPM3, NPTXR, NQO1, NRBP1, NSMAF, NSMF, NSUN5, NWD1, NXF3, NXT1, OAT, OCRL, OS9, OXA1L,
P3H1, PA2G4, PALM2AKAP2, PARK7, PARP1, PARP4, PBDC1, PCCA, PCNA, PDCD5, PDHA1, PDIA3, PDIA4, PDIA6, PDPK1, PDS5A, PEA15, PEBP1, PGAP1, PGK1, PGM1, PHACTR3, PIGS, PIK3AP1, PLAGL2,
PLAU, PLAUR, PLEK, PLEKHO2, PLOD3, PLP2, PLXNC1, PODXL, POFUT1, POLR1D, PON2, PPIA, PPIF, PPM1B, PPM1G, PPP1R26, PPP1R8, PPT1, PPY, PRCP, PRDX4, PRDX5, PRKAR2A, PRKCB, PRKCD,
PRKDC, PRNP, PRPF19, PRPS1L1, PRRT4, PSMA2, PSMA4, PSMB4, PSMC2, PSMD14, PSMF1, PSMG1, PTAFR, PTGER2, PTK2B, PTPRN2, PUS7, PVR, PXK, PYGL, QARS1, RAB27A, RAB32, RAB3GAP2, RAB44,
RABGGTB, RAD54L, RAI1, RALB, RALGDS, RASSF2, RBBP7, RBM3, RENBP, RETN, RFC2, RFLNB, RNASE3, RNASET2, RNF113A, RNF24, RNF4, RNF8, RNPEP, RPL10A, RPL15, RPL17-C18orf32, RPL4, RPL7L1, RPN1,
RPN2, RPS11, RPS27L, RPS4X, RPS6KA1, RPSA, RUFY1, S100A9, SAE1, SCPEP1, SDHB, SEC11A, SEC24D, SEMA4A, SEPHS2, SEPTIN3, SERPINA1, SERPINB1, SETDB2, SF3A3, SGK1, SIGLEC6, SIGLEC7, SIRPB1, SIRPB2,
SKIC8, SLBP, SLC17A5, SLC19A1, SLC20A1, SLC25A12, SLC25A13, SLC25A15, SLC25A21, SLC25A28, SLC25A37, SLC25A5, SLC38A1, SLC39A14, SLC39A7, SLC43A3, SLC7A8, SLPI, SMARCA2, SMC1A, SMIM10, SND1, SNRNP40, SNTB1, SNX2,
SOAT1, SOD1, SORL1, SOX13, SPG21, SPTLC2, SQOR, SQSTM1, SRPK1, SRSF7, SS18, SSR2, SSRP1, STAC3, STAU1, STING1, STOM, STT3A, STX3, SUCLG2, SUMO2, SWAP70, SYK, SYNE3, TAC4,
TALDO1, TAX1BP1, TENT5A, TFDP1, TGFBR1, THEM4, TIMP1, TM9SF4, TMED9, TMEM163, TOMM6, TOR3A, TPI1, TPM3, TPR, TRAP1, TRIM44, TRIM65, TRIP10, TSC22D3, TSPAN3, TTL, TUBA1B, TUBA1C, TUBA4A,
TXN2, TXNDC5, TYRO3, UAP1L1, UBA52, UBB, UBC, UBE2G2, UBL4A, UBOX5, UBQLN4, UNC93B1, UNG, UQCRC2, UQCRFS1, UROD, VASP, VCL, VCP, VDAC3, VDR, VEGFA, VIT, VPS35L, WDFY4,
WDR83OS, WDTC1, WIPF1, WWC3, XBP1, XPO5, XRCC6, XRN2, YWHAH, ZCCHC3, ZFP36L2, ZFP92, ZFR, ZFYVE26, ZNF185, ZNF275, ZNF318, ZNF438, ZNF536, ZNF768

Down-regulated or lower (956):
STOX1, NUTM2B, ACSL6, BTAF1, PPP2R5B, TSPYL5, CELSR3, GRAP, BCL9, VOPP1, SEPTIN6, PRSS2, SEPTIN11, CGN, AFDN, TBCEL, GLB1L3, MYO1B, PLCH1, KIF3A, FYB1, ZNF66, SPACA9, MAT2A, AASS,
ADA, SEPSECS, AKNA, ARRDC4, BCHE, SMARCA1, ZNF747, PPM1H, CTXN2, OCIAD2, ZNF134, AUTS2, TRAT1, DCLK2, DBH, PYCR1, ARHGAP42, TMEM97, CHRNA3, PTK2, MSH4, SIX5, CEP85L, CHN1, LRRC75A,
ADORA2B, HES4, SLC4A4, IGLL1, SCART1, DNAH17, CCDC85C, SLC16A6, MUSK, RAB26, NCOR2, SH3TC1, ZNF320, ATG4B, PIK3C2B, TLCD5, SPARC, TNFRSF4, KIF7, CASKIN2, TBC1D7, PSPC1, PDE3B, AFAP1, PELI2,
ZNF675, RAPGEF5, SCD, NLRP4, CAPN14, CLIP4, CCDC33, ARHGAP39, EVL, PLEKHA8, MATN4, AFF3, ZNF709, DSE, BEND5, ARHGEF4, ZNF395, GIMAP6, PER1, ADCYAP1, ARID2, ACSF3, DDX25, SYT5, HMGCS1,
CD3E, RAB15, CDK6, RESF1, MEX3A, RAB39B, KLHDC7B, TESPA1, ZBTB10, HEMK1, SPTBN2, KANSL1, KCNA6, DMWD, E2F7, SLC35E3, FLT1, YBX3, SORBS1, RIPK4, SMARCD1, PHF21A, NDST3, SEMA4D, ZNF611,
HACE1, NUP98, WNK4, ATP6V0A1, WNT5A, AVPR2, MAP4K4, THY1, DNAAF1, PIK3R3, FAT1, SH2D1A, GCNT4, CBFA2T3, ERBIN, PTPRK, NKX3-1, ZNF322, SARDH, AOC3, SH3YL1, CLIP3, RBPMS2, PRAME, RUNX1,
MDM2, HOXB4, ADD3, CD82, ING5, WDR17, GPC2, LAPTM4B, IGSF9B, SMIM29, VIM, MAGI3, ZNF548, KCND1, WIPF2, RUNX2, CTCF, EDA, TTC39B, HEY2, GLTP, PLEKHO1, TRIM69, NUDT11, DCAF4,
SIRPG, RBM12, NXN, CARMIL2, CSRNP2, TK2, SEPTIN9, PTPN7, SIDT1, DOLPP1, VANGL1, CACNB1, PSMA8, TSPAN31, AURKC, EPB41L2, ITK, MKRN3, FNBP1, BEX5, MPPED2, HSD17B7, ZNF430, ADAT1, MFHAS1,
MSANTD4, MGMT, GPR161, NAP1L2, SLC7A5, SNRPN, RCOR2, ZNF586, PFKFB2, ZNF711, QRICH2, GXYLT2, CCNB3, KLLN, QPRT, RALGAPA1, EMC9, GDF9, CPLANE1, MZB1, POPDC1, B4GALT6, SV2A, ADM2, AGBL5,
CELF1, BACH2, VASH2, HHIP, EXT1, PRKCA, CERK, IL9R, ATP2B4, TEAD4, ZNF562, ZNF117, DTX1, EMILIN1, GPR174, SPNS1, TFDP2, RAP1GAP, DPP10, ARL4C, NRN1, MCF2L2, NKD2, STAT3, ZNF738,
PTPN3, SCN3B, BTN2A2, STRN3, SORT1, TM7SF2, PVRIG, MLLT10, LGMN, ZNF607, PDLIM1, ANTXR1, SGPP2, ATP10A, SIX1, ARMC9, CD79A, SREBF1, TUBD1, SLIT3, CPLX1, BARHL2, CCDC34, TBC1D32, TTPAL,
PTPRCAP, MAGEL2, AKR1B1, RFX5, SLC9A5, RUBCNL, HJURP, ALDOC, ADD2, ARPP21, ZSCAN30, OBSCN, ADAMTS17, TLE1, BIVM, GUCY1A1, SQLE, RGPD1, CRLF3, ADAMTS19, ZC3H12B, KMT5B, SIX6, ENDOV, VWA5B2,
ZNF512B, MCRIP1, HDAC4, ESPN, FAM168A, ZBTB1, GGT7, WNT3, PTK7, FER, ATP8B2, RAD51D, ZNF862, TCTN2, PPP1R16B, NPPC, C17orf75, FEM1C, MLLT11, KLHDC4, CHI3L2, C2CD3, FAIM2, RNF150, RNF212,
SELENOP, STK25, BEND6, NR1D1, CBX8, TAL1, GLI3, PI16, ALG14, RNF44, ELOVL4, GSK3B, SLC7A1, FDFT1, CDH2, PLS3, ZNF823, GJD3, MCUR1, SOWAHA, SLC39A9, LAMB1, SOAT1, PRXL2A, GRAP2,
PDE6B, ITPRID2, NHLRC1, PAX9, ZNF232, BAHCC1, BRIP1, STIM1, MARVELD1, HMGN3, KRT1, OSBPL11, MYB, SDR39U1, SYNJ2BP, SFPQ, SSH2, ZNF518B, PROB1, IFI16, CBX1, PCSK4, TRARG1, CASP8, BRD8,
NEURL1, THYN1, RBM11, ZNF514, ETS1, FAXC, BIRC5, DOCK9, ZNF260, AP1G1, SOX4, TENT4A, TAGLN, GLRB, SNPH, ARHGEF3, SLC22A23, CD8A, PXDC1, ACAD8, NCAM1, CCNF, IGF2BP1, C20orf204, TCF7,
MOK, SUDS3, CARHSP1, LMNB1, CD59, FAM110C, CMTM3, PNMA8A, FYN, TNFRSF8, ARHGAP5, PKIA, GAS2L2, TTC28, APBA2, NFATC3, DBN1, GTSE1, PLK1, HIVEP3, SLC6A20, PDPK1, CD6, BCL7A, SMAGP,
NUP50, PKDREJ, ENPEP, TRIM41, SLC23A1, CKB, FADS2, SLC22A17, PMEPA1, ZNF444, SYNE2, KDM4D, CLDN12, SLC25A4, TUSC3, EPHB6, HUNK, CTTNBP2NL, ANKEF1, TSPYL4, DPF3, FCGBP, POGLUT2, PLEKHB1, TTC16,
PALLD, ZNF8, TSPOAP1, PDS5B, CDHR1, HOXB3, FNBP1L, CKLF, BLMH, APBB1, LPAR5, COL7A1, SGPL1, EFEMP1, LZTFL1, PREX2, MED12L, B3GAT1, WDR54, ARMCX6, METAP1, ATF6, CALB2, KCNH2, FUZ,
CYP26B1, RAB43, NECTIN3, ABI2, MAGEA4, NPAS2, ZAP70, MBOAT2, ZNF765, THEMIS, SLAIN1, HINT1, EPB41L5, CD53, PAIP2B, CD1E, MAGED1, CANT1, ZNF32, CCNJL, CHRNA9, GPR152, UBE2C, RBMXL1, LTBP3,
CCDC163, LIMS2, SEPTIN1, TCEAL9, XAF1, PLEKHA5, MAST4, GIMAP2, CD1D, DNTT, GSE1, LOXL1, NIPA1, MUS81, DRAXIN, TMSB15C, PINLYP, FERMT2, HMGN5, KCTD11, TOX2, SPAG16, RNF157, DGKA, SMOX,
SPINT2, USP20, SIPA1L1, PTPRC, MYH10, CD1B, SHISA3, HNRNPLL, ZFHX2, HAS3, MACF1, MTSS2, PARM1, PHF21B, CD84, IKZF1, KCNK1, SIRT5, NOTCH3, FAM111B, WT1, AXIN2, SEMA4F, DZIP3, ANKRD36B,
CELF5, ZNF736, NINL, FAM184A, CHCHD6, CD1C, ZNF570, BSN, NDN, ZNF721, ZMYM2, MYLK, ZNF136, INSRR, MSI2, PELI1, FDPS, VEGFB, TNFSF8, MPRIP, CLSTN3, KHDRBS3, HOXB9, DNAJC14, MAPK3,
PXYLP1, ZNF726, ARMCX3, CD3D, ATXN7L3B, DCLK3, TRAF3IP3, C1QL1, ZNF331, ZNF559, COL11A2, GALNT12, TSLP, LMBR1, ERGIC1, CAND2, ARHGAP9, SIPA1L2, DOP1A, MARCKSL1, KIF26A, ZNF714, PATZ1, HDHD3, CNOT6,
SH3BP5, RASGRP1, EIF1, GSPT2, DMPK, SERINC5, CDKN2D, EPHA3, PLEKHG2, MYO7B, CD28, ITGAE, FBLN2, JARID2, MAGED4, ZSCAN23, SLFN5, HMGCR, ZNRF1, DYNLL2, VAMP5, NOVA1, STAT5B, STON2, IFT22,
PCDH10, SELL, DUX4, TFAP2C, CD247, CHAC1, MOB3A, OSR2, DNMT3A, PHC1, GABRB3, TBC1D10A, LRRC38, CABCOCO1, FHL2, SLC25A27, SMCO4, ZNF776, ZNF446, CAMK4, ZFP14, ZNF772, NF1, BHLHE23, PPP1R10,
ZNF28, BMERB1, C12orf57, SLC29A2, ZNF160, XPNPEP2, JMJD1C, HOXA7, RNF168, HOXB7, RHOBTB3, PDE7A, ZNF256, RAD54L2, ANKRD11, ABLIM1, ZC2HC1A, ZNF496, LSAMP, APBB3, MOCS2, CHST11, TBC1D10C, USP42, AKAP7,
INA, SLA2, NPY, ADAMTS15, PFN2, TUBA1A, LIMD2, GPR65, AGBL2, CYTH1, JPH1, NKX2-1, SPINK2, DLG1, ZNF287, SCN3A, MFAP4, SLC45A1, MSL3B, STC2, TNRC6C, SH3GL3, GRAPL, CALCB, SNX19,
STAMBP, ITPRIPL1, ALS2, ENO2, ZNF525, ATPAF1, CCR9, SARS1, SBF2, ERV3-1, USP44, TARP, FLRT3, JAM3, TIAM1, KCNQ3, FBXL15, SMPD3, HECTD2, TSPAN7, USP7, CCKBR, LRRC61, NAT14, POU3F3,
ARHGEF7, GSC, ZNF827, ZDHHC11, LONRF2, TYMS, GPSM1, ASB1, CADM1, CHD7, MAGEF1, GRK3, NRIP1, AMZ2, PRKCH, CD81, ZDHHC11B, POU2F1, TOX, MTERF4, ZNF43, FAM241B, ETNK2, ADAMTS10, TRAF5,
NBPF1, APBA1, CBX5, PRR36, IFI27L1, DNAJB2, GASK1A, GATA3, SERPINH1, PCNX4, CYB5D1, HBQ1, TRANK1, SLC4A8, GFRA1, GSTM2, HERPUD1, CIBAR1, TYSND1, MYH15, ZNF107, GLB1L2, SPNS3, SMAD1, SH2D3C,
RNASEH2B, GPLD1, AGL, ADGRB2, BKGD, TSHR, SCRN1, EPHA10, RANBP9, ZFP82, RTL6, TMEM237, NRROS, PCF11, PPM1K, RGS6, ARID5B, LDLRAD4, BTBD3, DMBT1, ZNF14, KCTD19, SENP2, MCC, UBASH3A,
CD2, GPR17, TMEM25, LBHD1, RUMY2, MIF4GD, LRP12, PDGFC, IFT46, ASNS, RAG2, IFT172, MMACHC, DSG2, ZNF382, ULBP1, DYNLT2B, IFIT5, CACFD1, AKR1E2, CDPF1, FNIP1, NLE1, ZFP36L1, OR10T2,
RAB11FIP3, PRR29, PEX5L, NT5M, SEC14L1, RAB2B, CACHD1, GIMAP7, KIRREL1, SLC6A19, HOXD8, CD96, TCEAL1, SLC38A1, DDR1, RAG1, KPNA2, ZNF44, ZNF488, STK39, ZNF624, ACACA, CEP70, FCHSD2, IFT43,
FN1, ZC3H10, SSBP2, ASPM, RHOH, SMURF2, ZNF429, GDAP1, SOCS4, CD248, ALDH1A2, MAGED4B, SOX1, MYCN, BEX3, PNMA2, PRKAB1, DIAPH1, ATP8A2, ARHGEF12, PDE4A, CDC42BPA, PITX2, FXYD2, GALNT18,
ALKBH8, C12orf75, DST, NETO2, ZIM3, HFM1, ICAM2, ZNF416, CCDC184, ATAT1, YPEL4, TPM4, SLC30A4, ATRNL1, THNSL1, FAM169A, C17orf100, LIAT1, FGFR1, ERAP2, COL20A1, ZBTB18, HOMER2, GNG2, SYNE1,
NUP62CL, TIRAP, PKIG, TMEM134, MPHOSPH9, PLEKHA1, ARHGEF26, TSSK6, PTPRS, CRACR2A, ATP2A1, ZNF345, HOXB13, PRKCQ, ERG28, ADAMTS1, ICA1L, ITM2A, PIP4K2A, SLC60A2, CXorf49B, CASP7, ZNF91, PPFIBP1, ENO3,
PEDS1, ALDH5A1, DNASE1, RBMS2, CELSR1, MLLT6, BCL11B, TRO, FLRT1, PXMP2, HMX2, KRABD2, SLC44A5, ZNF462, RASSF3, ZNF426, ACAP1, ZNF10, GAL3ST4, ELAPOR2, BANP, CCDC88C, SPTBN1, MNX1, ZEB1,
INSIG1, NEXMIF, ZNF671, CYFIP2, COL16A1, CD7

Study: GSE120612
